Gene set: LJP006 SKBR3 24H-KIN001-043-0.37
Species: Homo sapiens
Database: Enrichr library LINCS L1000 Chem Pert
Set type: genes differentially expressed after treatment with a drug or compound
Resource: https://clue.io/

Up-regulated or higher (51):
- ABCB6 (ATP binding cassette subfamily B member 6 (LAN blood group))
- ACP5 (acid phosphatase 5, tartrate resistant)
- AKR1C2 (aldo-keto reductase family 1 member C2)
- AKR1C3 (aldo-keto reductase family 1 member C3)
- ALDOC (aldolase, fructose-bisphosphate C)
- CDC25B (cell division cycle 25B)
- CHI3L1 (chitinase 3 like 1)
- CPB1 (carboxypeptidase B1)
- CYP1B1 (cytochrome P450 family 1 subfamily B member 1)
- CYP2B7P (cytochrome P450 family 2 subfamily B member 7, pseudogene)
- DDIT4 (DNA damage inducible transcript 4)
- DKC1 (dyskerin pseudouridine synthase 1)
- EPHA3 (EPH receptor A3)
- EREG (epiregulin)
- FGFR2 (fibroblast growth factor receptor 2)
- GDF15 (growth differentiation factor 15)
- HMOX1 (heme oxygenase 1)
- KANK1 (KN motif and ankyrin repeat domains 1)
- LRP8 (LDL receptor related protein 8)
- LRRN3 (leucine rich repeat neuronal 3)
- MAN1A1 (mannosidase alpha class 1A member 1)
- MDFIC (MyoD family inhibitor domain containing)
- ME1 (malic enzyme 1)
- MRPS30 (mitochondrial ribosomal protein S30)
- NPY1R (neuropeptide Y receptor Y1)
- NTRK2 (neurotrophic receptor tyrosine kinase 2)
- NTS (neurotensin)
- P2RX5 (purinergic receptor P2X 5)
- PCDH9 (protocadherin 9)
- PCOLCE2 (procollagen C-endopeptidase enhancer 2)
- PDGFC (platelet derived growth factor C)
- PHGDH (phosphoglycerate dehydrogenase)
- POSTN (periostin)
- PPIF (peptidylprolyl isomerase F)
- PQBP1 (polyglutamine binding protein 1)
- PSD3 (pleckstrin and Sec7 domain containing 3)
- RAD51C (RAD51 paralog C)
- RHOBTB3 (Rho related BTB domain containing 3)
- SERPINA1 (serpin family A member 1)
- SFRP1 (secreted frizzled related protein 1)
- SLC19A2 (solute carrier family 19 member 2)
- SLC30A1 (solute carrier family 30 member 1)
- SLC39A6 (solute carrier family 39 member 6)
- SLC39A8 (solute carrier family 39 member 8)
- SLC7A11 (solute carrier family 7 member 11)
- SPP1 (secreted phosphoprotein 1)
- SRC (SRC proto-oncogene, non-receptor tyrosine kinase)
- SUV39H1 (SUV39H1 histone lysine methyltransferase)
- TIPARP (TCDD inducible poly(ADP-ribose) polymerase)
- TMEM158 (transmembrane protein 158)
- TPD52L1 (TPD52 like 1)

Down-regulated or lower (75):
MBOAT7, FSTL1, TSPAN8, CEACAM6, MALL, ARHGAP29, TM4SF4, SERPINE1, SLC1A1, C14orf132, DKK3, CCN2, TUBA1A, RPS4Y1, CDC42EP3, MARCKS, TCIM, TMSB15A, EFNA1, DSP, TGFB3, FABP4, ACAA1, COL1A1, DDX3Y,
SPAG4, HSPB1, POU2AF1, IGHD, KRT13, GARRE1, TPM1, PBX1, KRT7, SELENOW, BAMBI, CEACAM1, CCN1, MSL1, CSRP1, CAMK2N1, KRT4, RCAN1, TRIM2, NRN1, GRB7, PDCD4, PINK1, CRIP1, TPM2,
SPINK1, TSC22D3, CRIP2, EFHD1, BASP1, HSD17B2, IGKV1-5, RGCC, EIF1AY, KRT18, KRT8, TWF2, AKAP12, WDTC1, SPDEF, AOPEP, ILK, AGR2, SPINT2, CORO1A, TAGLN, PEG10, TMEM50A, RGS4, HECA
